Set: netilmicin-2963
Species: Homo sapiens
Database: Harmonizome dataset CMAP Signatures of Differentially Expressed Genes for Small Molecules
Set type: small molecule perturbation
Association: gene-small molecule associations by differential expression of gene following small molecule perturbation
Measurement: gene expression by microarray

Increased expression (100):
- CDC25C (cell division cycle 25C)
- IGFBP2 (insulin like growth factor binding protein 2)
- ABHD2 (abhydrolase domain containing 2, acylglycerol lipase)
- NOX1 (NADPH oxidase 1)
- CDK20 (cyclin dependent kinase 20)
- SMAD3 (SMAD family member 3)
- FUBP1 (far upstream element binding protein 1)
- SIGLEC7 (sialic acid binding Ig like lectin 7)
- TMLHE (trimethyllysine hydroxylase, epsilon)
- SH3BP5 (SH3 domain binding protein 5)
- MYBPH (myosin binding protein H)
- OSBPL2 (oxysterol binding protein like 2)
- FAM3A (FAM3 metabolism regulating signaling molecule A)
- FLJ11292
- UNC13B (unc-13 homolog B)
- PTPN11 (protein tyrosine phosphatase non-receptor type 11)
- EFR3B (EFR3 homolog B)
- UCN (urocortin)
- TNK1 (tyrosine kinase non receptor 1)
- MPP2 (MAGUK p55 scaffold protein 2)
- PRKCI (protein kinase C iota)
- PLCD1 (phospholipase C delta 1)
- USP20 (ubiquitin specific peptidase 20)
- ZFHX4 (zinc finger homeobox 4)
- STK11 (serine/threonine kinase 11)
- CDC14A (cell division cycle 14A)
- NOL3 (nucleolar protein 3)
- RPL13P5 (ribosomal protein L13 pseudogene 5)
- AFDN (afadin, adherens junction formation factor)
- AGRN (agrin)
- NECAB3 (N-terminal EF-hand calcium binding protein 3)
- CSPG5 (chondroitin sulfate proteoglycan 5)
- MED6 (mediator complex subunit 6)
- HROB (homologous recombination factor with OB-fold)
- SNAPC5 (small nuclear RNA activating complex polypeptide 5)
- NNAT (neuronatin)
- OMD (osteomodulin)
- ATP1B1 (ATPase Na+/K+ transporting subunit beta 1)
- ERN2 (endoplasmic reticulum to nucleus signaling 2)
- PSG4 (pregnancy specific beta-1-glycoprotein 4)
- NR2C1 (nuclear receptor subfamily 2 group C member 1)
- RBFOX1 (RNA binding fox-1 homolog 1)
- RET (ret proto-oncogene)
- ATG3 (autophagy related 3)
- FAM234B (family with sequence similarity 234 member B)
- CTNNA1 (catenin alpha 1)
- MIA2 (MIA SH3 domain ER export factor 2)
- ZNF444 (zinc finger protein 444)
- ARHGDIA (Rho GDP dissociation inhibitor alpha)
- PDLIM2 (PDZ and LIM domain 2)
- CLOCK (clock circadian regulator)
- CUX1 (cut like homeobox 1)
- CAMK4 (calcium/calmodulin dependent protein kinase IV)
- GCNT4 (glucosaminyl (N-acetyl) transferase 4)
- CLIP2 (CAP-Gly domain containing linker protein 2)
- EML3 (EMAP like 3)
- LPP (LIM domain containing preferred translocation partner in lipoma)
- PDE4D (phosphodiesterase 4D)
- RBFOX2 (RNA binding fox-1 homolog 2)
- OVOL2 (ovo like zinc finger 2)
- DOCK5 (dedicator of cytokinesis 5)
- LEF1 (lymphoid enhancer binding factor 1)
- ANKRD26 (ankyrin repeat domain 26)
- ZNF549 (zinc finger protein 549)
- BMP6 (bone morphogenetic protein 6)
- RRBP1 (ribosome binding protein 1)
- TNFSF4 (TNF superfamily member 4)
- RAB6A (RAB6A, member RAS oncogene family)
- SH3BGR (SH3 domain binding glutamate rich protein)
- SYNJ2BP (synaptojanin 2 binding protein)
- FAM120C (family with sequence similarity 120 member C)
- TTC23 (tetratricopeptide repeat domain 23)
- CYP2A6 (cytochrome P450 family 2 subfamily A member 6)
- DST (dystonin)
- PADI2 (peptidyl arginine deiminase 2)
- PLD1 (phospholipase D1)
- E2F1 (E2F transcription factor 1)
- OGFR (opioid growth factor receptor)
- SLC6A6 (solute carrier family 6 member 6)
- SIPA1L3 (signal induced proliferation associated 1 like 3)
- ERC2-IT1 (ERC2 intronic transcript 1)
- CORT (cortistatin)
- ZNF428 (zinc finger protein 428)
- CAT (catalase)
- PYGB (glycogen phosphorylase B)
- KRTAP2-4 (keratin associated protein 2-4)
- BICD1 (BICD cargo adaptor 1)
- CEMIP2 (cell migration inducing hyaluronidase 2)
- LRRK1 (leucine rich repeat kinase 1)
- PI4K2A (phosphatidylinositol 4-kinase type 2 alpha)
- FHL1 (four and a half LIM domains 1)
- QTRT1 (queuine tRNA-ribosyltransferase catalytic subunit 1)
- XAB2 (XPA binding protein 2)
- B4GALT4 (beta-1,4-galactosyltransferase 4)
- DDAH1 (dimethylarginine dimethylaminohydrolase 1)
- GABPB1-IT1 (GABPB1 intronic transcript)
- KLHL22 (kelch like family member 22)
- HTRA2 (HtrA serine peptidase 2)
- MAPK8IP1 (mitogen-activated protein kinase 8 interacting protein 1)
- GRAMD2B (GRAM domain containing 2B)

Decreased expression (98):
- ABHD14A (abhydrolase domain containing 14A)
- ADAM15 (ADAM metallopeptidase domain 15)
- AIM2 (absent in melanoma 2)
- AMIGO2 (adhesion molecule with Ig like domain 2)
- ANKRD55 (ankyrin repeat domain 55)
- AOAH (acyloxyacyl hydrolase)
- ARAP3 (ArfGAP with RhoGAP domain, ankyrin repeat and PH domain 3)
- B3GNT1
- BHLHE41 (basic helix-loop-helix family member e41)
- C14orf93 (chromosome 14 open reading frame 93)
- C22orf46P (chromosome 22 open reading frame 46, pseudogene)
- C3 (complement C3)
- CALCOCO1 (calcium binding and coiled-coil domain 1)
- CD82 (CD82 molecule)
- CES3 (carboxylesterase 3)
- CIAO3 (cytosolic iron-sulfur assembly component 3)
- CIC (capicua transcriptional repressor)
- CKAP4 (cytoskeleton associated protein 4)
- CLEC7A (C-type lectin domain containing 7A)
- CRY2 (cryptochrome circadian regulator 2)
- CTAGE9 (CTAGE family member 9)
- CYP17A1 (cytochrome P450 family 17 subfamily A member 1)
- DDN (dendrin)
- DGAT1 (diacylglycerol O-acyltransferase 1)
- DHRS3 (dehydrogenase/reductase 3)
- DUSP2 (dual specificity phosphatase 2)
- F3 (coagulation factor III, tissue factor)
- FAM222B (family with sequence similarity 222 member B)
- FCGRT (Fc gamma receptor and transporter)
- FGL2 (fibrinogen like 2)
- FHL3 (four and a half LIM domains 3)
- FKBP9 (FKBP prolyl isomerase 9)
- FNBP1L (formin binding protein 1 like)
- GMIP (GEM interacting protein)
- GPR27 (G protein-coupled receptor 27)
- GRAMD1B (GRAM domain containing 1B)
- GSTA4 (glutathione S-transferase alpha 4)
- H1-4 (H1.4 linker histone, cluster member)
- HCAR3 (hydroxycarboxylic acid receptor 3)
- HCFC2 (host cell factor C2)
- HP (haptoglobin)
- IL4R (interleukin 4 receptor)
- INF2 (inverted formin 2)
- KLF2 (KLF transcription factor 2)
- KLHL21 (kelch like family member 21)
- KRT8P12 (keratin 8 pseudogene 12)
- LAX1 (lymphocyte transmembrane adaptor 1)
- LHFPL6 (LHFPL tetraspan subfamily member 6)
- LILRB1 (leukocyte immunoglobulin like receptor B1)
- LINC00339 (long independently transcribed non-coding RNA 339)
- METTL16 (methyltransferase 16, RNA N6-adenosine)
- MICALL2 (MICAL like 2)
- MINDY3 (MINDY lysine 48 deubiquitinase 3)
- MTCP1 (mature T cell proliferation 1)
- MTG1 (mitochondrial ribosome associated GTPase 1)
- MTMR11 (myotubularin related protein 11)
- NKX3-2 (NK3 homeobox 2)
- OLAH (oleoyl-ACP hydrolase)
- OR2B6 (olfactory receptor family 2 subfamily B member 6)
- PIAS3 (protein inhibitor of activated STAT 3)
- PIGH (phosphatidylinositol glycan anchor biosynthesis class H)
- PKIG (cAMP-dependent protein kinase inhibitor gamma)
- PNOC (prepronociceptin)
- POLM (DNA polymerase mu)
- PPARG (peroxisome proliferator activated receptor gamma)
- PROCR (protein C receptor)
- PSME3IP1 (proteasome activator subunit 3 interacting protein 1)
- RAB13 (RAB13, member RAS oncogene family)
- RABL6 (RAB, member RAS oncogene family like 6)
- RELB (RELB proto-oncogene, NF-kB subunit)
- RFNG (RFNG O-fucosylpeptide 3-beta-N-acetylglucosaminyltransferase)
- RPL23AP32 (ribosomal protein L23a pseudogene 32)
- RUSC2 (RUN and SH3 domain containing 2)
- S100A12 (S100 calcium binding protein A12)
- S1PR4 (sphingosine-1-phosphate receptor 4)
- SCAI (suppressor of cancer cell invasion)
- SCAMP4 (secretory carrier membrane protein 4)
- SGTA (small glutamine rich tetratricopeptide repeat co-chaperone alpha)
- SHPK (sedoheptulokinase)
- SLC3A1 (solute carrier family 3 member 1)
- SLC9A1 (solute carrier family 9 member A1)
- SMYD5 (SMYD family member 5)
- SNX15 (sorting nexin 15)
- SPR (sepiapterin reductase)
- SPRY1 (sprouty RTK signaling antagonist 1)
- STAT5A (signal transducer and activator of transcription 5A)
- STEAP3 (STEAP3 metalloreductase)
- TAB1 (TGF-beta activated kinase 1 (MAP3K7) binding protein 1)
- TCTN1 (tectonic family member 1)
- TCTN2 (tectonic family member 2)
- TRDMT1 (tRNA aspartic acid methyltransferase 1)
- UAP1L1 (UDP-N-acetylglucosamine pyrophosphorylase 1 like 1)
- USB1 (U6 snRNA biogenesis phosphodiesterase 1)
- VPS33A (VPS33A core subunit of CORVET and HOPS complexes)
- ZDHHC14 (zDHHC palmitoyltransferase 14)
- ZDHHC24 (zDHHC palmitoyltransferase 24)
- ZNF354A (zinc finger protein 354A)
- ZNF768 (zinc finger protein 768)
